Gene list: Fumaric acid_HEC-1-A
Species: Homo sapiens
Database: Harmonizome dataset Tahoe Therapeutics Tahoe 100M Perturbation Atlas
Description: Fumaric acid perturbation in HEC-1-A cell line (Tahoe Therapeutics)
Set type: drug perturbation
Association: gene-drug perturbation associations by differential expression of gene following drug perturbation
Measurement: gene expression by RNA-seq

Increased expression (100):
MYH9 EEF2 FLNA IGFBP3 PLEC ITGA3 NDRG1 ITPR3 TMSB10 LAMB3 PAX8 PGK1 APP PPP1R15A FTH1 SRRM2 TMSB4X MT2A FLNB GNPDA1 GPRC5A SMAD3 KRT7 TNIP1 SIPA1L3
CALR LOC112694756 ERO1A ANXA2 SUPT5H VEGFA PTPRF RPL3 RPL23 SLC2A1 DDIT4 MIDEAS HNRNPA1 MYL6 AHNAK2 SHB TRIO AHNAK BHLHE40 HSP90B1 HELZ PTMA EIF4H ACTN4 INSIG2
EEF1G YEATS2 MINK1 CTBP2 SORL1 EPHA2 NUMA1 ENO1 SPTBN1 PFKFB4 KRT18 GBE1 SLCO4A1 RASA3 MED15 PLAU AMOTL2 AKAP12 RPL35A OGA NIBAN2 HSP90AB1 YBX1 HNRNPH1 ANKRD11
CEP250 MACF1 TPM3 SEMA4B HSPG2 ANXA11 WDR45B BNIP3 HNRNPA2B1 NEK6 SEPTIN2 ACTG1 EIF4B RAD23B HILPDA PRELID2 KIRREL1 IRS2 NCOR2 ERRFI1 ACTN1 TNFAIP2 PFKL PFKFB3 SPTAN1

Decreased expression (100):
- GAPDH (glyceraldehyde-3-phosphate dehydrogenase)
- ZBTB20 (zinc finger and BTB domain containing 20)
- DCBLD2 (discoidin, CUB and LCCL domain containing 2)
- ALCAM (activated leukocyte cell adhesion molecule)
- CCND1 (cyclin D1)
- TXNRD1 (thioredoxin reductase 1)
- MAP4 (microtubule associated protein 4)
- ANKHD1 (ankyrin repeat and KH domain containing 1)
- PATJ (PATJ crumbs cell polarity complex component)
- RPS2 (ribosomal protein S2)
- SVIL (supervillin)
- GOLGA4 (golgin A4)
- RFC3 (replication factor C subunit 3)
- MBD5 (methyl-CpG binding domain protein 5)
- NRIP1 (nuclear receptor interacting protein 1)
- PABPC1 (poly(A) binding protein cytoplasmic 1)
- CDK13 (cyclin dependent kinase 13)
- DLG1 (discs large MAGUK scaffold protein 1)
- SSH2 (slingshot protein phosphatase 2)
- FAF1 (Fas associated factor 1)
- LRBA (LPS responsive beige-like anchor protein)
- JMJD1C (jumonji domain containing 1C)
- USP34 (ubiquitin specific peptidase 34)
- BPTF (bromodomain PHD finger transcription factor)
- ASPH (aspartate beta-hydroxylase)
- BICD1 (BICD cargo adaptor 1)
- VMP1 (vacuole membrane protein 1)
- FNIP1 (folliculin interacting protein 1)
- GOLGB1 (golgin B1)
- TAS2R14 (taste 2 receptor member 14)
- AP2B1 (adaptor related protein complex 2 subunit beta 1)
- TCF12 (transcription factor 12)
- DIAPH3 (diaphanous related formin 3)
- TUSC3 (tumor suppressor candidate 3)
- SCLT1 (sodium channel and clathrin linker 1)
- NUCKS1 (nuclear casein kinase and cyclin dependent kinase substrate 1)
- CLTC (clathrin heavy chain)
- NIPBL (NIPBL cohesin loading factor)
- ASH1L (ASH1 like histone lysine methyltransferase)
- ZSWIM6 (zinc finger SWIM-type containing 6)
- TOP2A (DNA topoisomerase II alpha)
- NF1 (neurofibromin 1)
- TAOK1 (TAO kinase 1)
- MACROD2 (mono-ADP ribosylhydrolase 2)
- ZFAND3 (zinc finger AN1-type containing 3)
- PAPOLA (poly(A) polymerase alpha)
- R3HDM1 (R3H domain containing 1)
- MKLN1 (muskelin 1)
- BRIP1 (BRCA1 interacting DNA helicase 1)
- STAU2 (staufen double-stranded RNA binding protein 2)
- PMEPA1 (prostate transmembrane protein, androgen induced 1)
- FER (FER tyrosine kinase)
- FTL (ferritin light chain)
- HMGA2 (high mobility group AT-hook 2)
- GPATCH8 (G-patch domain containing 8)
- RTN3 (reticulon 3)
- CCDC138 (coiled-coil domain containing 138)
- SETD2 (SET domain containing 2, histone lysine methyltransferase)
- PTPRK (protein tyrosine phosphatase receptor type K)
- SMCHD1 (structural maintenance of chromosomes flexible hinge domain containing 1)
- MKI67 (marker of proliferation Ki-67)
- DSG2 (desmoglein 2)
- ERBIN (erbb2 interacting protein)
- MACC1 (MET transcriptional regulator MACC1)
- EPB41L5 (erythrocyte membrane protein band 4.1 like 5)
- PKP4 (plakophilin 4)
- GPHN (gephyrin)
- RANBP17 (RAN binding protein 17)
- ANKRD17 (ankyrin repeat domain 17)
- NCKAP1 (NCK associated protein 1)
- PTK2 (protein tyrosine kinase 2)
- SLMAP (sarcolemma associated protein)
- PUM2 (pumilio RNA binding family member 2)
- BBX (BBX high mobility group box domain containing)
- SBF2 (SET binding factor 2)
- POTEF (POTE ankyrin domain family member F)
- RPL32 (ribosomal protein L32)
- PLCB4 (phospholipase C beta 4)
- GNAQ (G protein subunit alpha q)
- SAMD12 (sterile alpha motif domain containing 12)
- MMS22L (MMS22 like, DNA repair protein)
- BIRC6 (baculoviral IAP repeat containing 6)
- TBC1D5 (TBC1 domain family member 5)
- CD2AP (CD2 associated protein)
- MBNL1 (muscleblind like splicing regulator 1)
- NAALADL2 (N-acetylated alpha-linked acidic dipeptidase like 2)
- UGGT2 (UDP-glucose glycoprotein glucosyltransferase 2)
- DSTN (destrin, actin depolymerizing factor)
- DLC1 (DLC1 Rho GTPase activating protein)
- ECT2 (epithelial cell transforming 2)
- RABGAP1L (RAB GTPase activating protein 1 like)
- GULP1 (GULP PTB domain containing engulfment adaptor 1)
- MED13 (mediator complex subunit 13)
- ACACA (acetyl-CoA carboxylase alpha)
- MON2 (MON2 regulator of endosome-to-Golgi trafficking)
- EIF4G2 (eukaryotic translation initiation factor 4 gamma 2)
- U2SURP (U2 snRNP associated SURP domain containing)
- RHEX (regulator of hemoglobinization and erythroid cell expansion)
- NUFIP2 (nuclear FMR1 interacting protein 2)
- GMDS (GDP-mannose 4,6-dehydratase)
